Organism: Homo sapiens
Source: KEA3, kinase perturbations GEO library
Content: genes that change after a single kinase is perturbed (GEO study)

Genes (352):
MAGOH, HSPA8, CALM2, IFI16, HAUS1, RHOG, LUZP6, IGLL3P, PWP1, CCT3, CMPK2, EPDR1, PRPS2, PSMC4, HMGCS1, SH3KBP1, RPS25, EIF4G2, PHB2, MRPL18, RRM2, PSAT1, GIMAP2, CHCHD3, VPS29,
SNHG32, GMFB, FXYD2, TMEM123, ARPC3, MYB, BEX3, LAPTM5, FAM217B, CCNB1IP1, SELENOF, HENMT1, UBE2N, SUPT16H, TENT5C, RPL3, BCAT1, ARHGEF3, LRR1, EIF3E, PRR13, BTF3, TXNDC5, GMNN, SRP72,
SNHG16, USP1, ANP32A, NPM1, CORO1A, RPL10A, ALDH1A2, TMEM97, NUDT5, LMAN1, RPL22L1, CD3G, PDLIM1, PALM2AKAP2, CHCHD10, UBE2NL, RFC5, SLA, SSRP1, AMD1, IDI1, LDHB, TMSB4X, CCT6A, MRPL17,
XRCC5, GIMAP7, TSPAN7, PTMA, LOC100289079, LRRC47, LEF1, ATP5F1B, HMGN4, PUS7, C1orf174, WDR12, CCNB1, ZNF22, SNHG8, ACAT2, MAD2L1, DENND6A, GLRX, DNTT, CTPS1, SELL, NCR3LG1, YWHAG, EEF2,
SUB1, ADA, TNFAIP8, TM7SF3, CNBP, CCDC86, RPF2, DDIT4, RAB5IF, HNRNPA3, FEN1, PSMA5, PGK1, GARS1, PDIA4, ARMC10, ADA2, DLD, RPL29, AEBP1, NDUFC2, SATB1, CSDE1, VAMP7, NARS1,
CALR, NOP53, CCNA2, HSP90AB1, PGAM1, KTN1, NPM3, SASH3, HLTF, BAZ1A, NOP56, GPN1, RBBP4, EEF1B2, RPL18AP3, ARCN1, TAF1D, PPIL1, CHI3L2, PPA1, CBX4, CDC27, PCLAF, LMNB1, NAE1,
SNHG15, RAD23A, CD1C, AP3S1, PTMAP5, ALDOA, COTL1, ITM2A, SLC25A32, MAK16, PXYLP1, SMC2, PRPF38A, PAICS, CD2, KARS1, FTSJ3, RPL7L1, TDP2, PFN1, SMIM15, TTC19, WDR82, TOP1, DUT,
CACYBP, MSMO1, SPCS1, PTPRCAP, RASGRP1, ATP1B3, CD1B, UQCRFS1, NAP1L1, STK26, XPOT, PRKCH, EDEM1, PNRC2, C14orf119, FAT1, P2RY8, BOLA2, B4GALT6, PA2G4, MYC, C15orf61, SLC25A5, SOX4, MRPL32,
DSTN, HNRNPA1L2, CTSG, CBX3, FABP5, FDFT1, CDKN1B, RRP1B, PLAC8, GNL3, LTA4H, TOX, RPL36, POLR1D, CD3D, ENO1, DDX39A, NETO2, CD1E, IMPDH2, SLC39A10, BRI3BP, CCNC, COA4, MRPL36,
ITGA4, VDAC1, TMED8, H3P6, RCC2, EMG1, UCHL3, EIF2A, IRF2BP2, JPT1, PPT1, MRPS27, CDCA7, NEK7, FDPS, POTEKP, ADAR, CAPRIN1, PRPF19, HMGN2, NSA2, UQCRC2, TRAPPC5, ARHGDIB, ABCB10,
SIX6, GLUD1, EIF3M, MIR1244-3, ATF4, RPL39L, NUP50, MYO7B, TMEM258, RWDD4, YEATS4, CHST11, DDX21, GLUL, FGD5-AS1, CD1A, ODC1, NIPA2, PPAN, ACOT13, ANXA1, PVRIG, YIF1A, LIG4, SLC25A6,
UXT, LAMP3, TMX1, RABGGTB, NAT10, SH3BGRL3, FKBP1A, SLC25A15, INSIG1, RPS29, TRMT5, SEH1L, IARS1, AUP1, CS, MID1IP1, RBBP7, MRPL47, CFAP20, GAR1, COX7A2, FBL, HMGCR, MARCKSL1, BCL11B,
SHQ1, COPS5, ABHD17B, MRPL27, PCBP1, SERBP1, CSNK2B, RPL24, SUMO3, PHF5A, IFRD2, GPI, RPL4, SF3B4, IQGAP2, PFDN4, SLBP, NOP58, MLEC, RFK, IGFBP2, UBE2T, ETS1, SH2D1A, SEPTIN6,
AKR1B1, ELMO1, MPHOSPH10, EFEMP1, EIF3D, NOLC1, ZFP36L2, UBE2E2, SNHG29, EXOSC9, DBF4, SNRPG, MOB1B, DDX24, POLR1H, ARHGEF6, PTP4A2, SQLE, NIPSNAP2, TOMM5, FARSA, ALYREF, EIF3CL, USP14, SNHG19,
IGLL1, PFAS

Set: TYK2 KD HUMAN GSE44652 SAMPLE 185
